Gene set: LJP005 HCC515 24H-PD-0325901-0.12
Species: Homo sapiens
Database: Enrichr library LINCS L1000 Chem Pert
Set type: genes differentially expressed after treatment with a drug or compound
Resource: https://clue.io/

Up-regulated or higher (67):
- AAMDC (adipogenesis associated Mth938 domain containing)
- ACKR3 (atypical chemokine receptor 3)
- ADM (adrenomedullin)
- AKR1B10 (aldo-keto reductase family 1 member B10)
- ALDH1A1 (aldehyde dehydrogenase 1 family member A1)
- ATP6V0E1 (ATPase H+ transporting V0 subunit e1)
- BLVRB (biliverdin reductase B)
- BPGM (bisphosphoglycerate mutase)
- C1QB (complement C1q B chain)
- C3 (complement C3)
- CA12 (carbonic anhydrase 12)
- CAPN1 (calpain 1)
- CD24 (CD24 molecule)
- CEBPD (CCAAT enhancer binding protein delta)
- CFB (complement factor B)
- CLU (clusterin)
- CPA3 (carboxypeptidase A3)
- CYBA (cytochrome b-245 alpha chain)
- CYP1B1 (cytochrome P450 family 1 subfamily B member 1)
- DEFB1 (defensin beta 1)
- DPP4 (dipeptidyl peptidase 4)
- FGA (fibrinogen alpha chain)
- FGB (fibrinogen beta chain)
- FGG (fibrinogen gamma chain)
- FTH1 (ferritin heavy chain 1)
- GJA1 (gap junction protein alpha 1)
- HMOX1 (heme oxygenase 1)
- HSPB1 (heat shock protein family B (small) member 1)
- IFITM1 (interferon induced transmembrane protein 1)
- IFITM2 (interferon induced transmembrane protein 2)
- KCNH2 (potassium voltage-gated channel subfamily H member 2)
- LCN2 (lipocalin 2)
- LTF (lactotransferrin)
- MAGED2 (MAGE family member D2)
- ME1 (malic enzyme 1)
- MEIS2 (Meis homeobox 2)
- MUC1 (mucin 1, cell surface associated)
- MYLK (myosin light chain kinase)
- NHERF1 (NHERF family PDZ scaffold protein 1)
- OPN3 (opsin 3)
- ORM1 (orosomucoid 1)
- PDZK1IP1 (PDZK1 interacting protein 1)
- PIK3R3 (phosphoinositide-3-kinase regulatory subunit 3)
- PLAGL1 (PLAG1 like zinc finger 1)
- PROM1 (prominin 1)
- PRSS23 (serine protease 23)
- QPRT (quinolinate phosphoribosyltransferase)
- RHOB (ras homolog family member B)
- S100A7 (S100 calcium binding protein A7)
- S100A8 (S100 calcium binding protein A8)
- S100A9 (S100 calcium binding protein A9)
- SCD (stearoyl-CoA desaturase)
- SEL1L3 (SEL1L family member 3)
- SELENOP (selenoprotein P)
- SLC15A2 (solute carrier family 15 member 2)
- SLC2A10 (solute carrier family 2 member 10)
- SLPI (secretory leukocyte peptidase inhibitor)
- SPINK1 (serine peptidase inhibitor Kazal type 1)
- TM4SF4 (transmembrane 4 L six family member 4)
- TNS1 (tensin 1)
- TSPAN13 (tetraspanin 13)
- TTC39A (tetratricopeptide repeat domain 39A)
- TXNIP (thioredoxin interacting protein)
- UCP2 (uncoupling protein 2)
- UGDH (UDP-glucose 6-dehydrogenase)
- VAMP8 (vesicle associated membrane protein 8)
- VTCN1 (V-set domain containing T cell activation inhibitor 1)

Down-regulated or lower (50):
WSB2, CDCA3, PHLDA2, PRNP, KRT13, RAD51AP1, NEFL, PDE4B, NOP2, SPRY2, EMP1, MAL, KLF4, COL9A3, SLCO4A1, FBXO28, CRYBG1, CCP110, CCNF, FOSL1, SGK1, SPARC, CD9, CDCA4, LSM5,
IL7R, TPI1, ANXA5, GNG11, IER3, KIF14, PLAT, BASP1, GINS1, DDX21, PMP22, HPCAL1, NRGN, EPHA2, DUSP4, NET1, PPARG, ETV1, SYNJ2, EIF5, TMEM158, ENO2, PHLDA1, DUSP6, AQP3
